Organism: Homo sapiens
Source: Enrichr library LINCS L1000 Chem Pert
Set type: genes differentially expressed after treatment with a drug or compound
Resource: https://clue.io/

Up-regulated or higher (88):
ADAM11 ADSS2 AKAP17A ANK2 ANP32A APBA1 APOA1 APOOL AQP9 ATP6V0E1 BCKDHB BMP3 C11orf71 CACNB2 CALY CASP6 CCDC59 CD58 CDC14A CDK10 CDK13 CDK6 CEP97 COA1 CPOX
CTDSP1 CYP2R1 CYP39A1 DDX31 DECR2 DLGAP2 DNAJC6 DTL ECEL1 ELAC2 ERG EZR F3 GABRA6 HBB HEMK1 HNRNPA3 HTR2C HTR3A IER3IP1 IL12A IL22RA1 ITFG2 ITGB5 ITGB6
ITPKC IVD KCND3 KERA KLHL20 KRT10 KRT31 KRT4 LILRB3 LMX1B LPCAT3 MACF1 NOTCH2 NR4A3 NRF1 OCM2 PDE4DIP PKLR PPP1R7 PRCP PROM1 PTGDR RB1 RRAGA SCYL3
ST8SIA3 TALDO1 TM9SF1 TMPRSS3 TRIB3 TXNL4B WNT7A WSB2 ZKSCAN5 ZNF132 ZNF813 ZNF821 ZNF862

Down-regulated or lower (63):
NCK2, ASMT, DPT, COPZ2, EXO5, PTK2B, AP3S2, NOLC1, ABCG1, GAPDH, ALDH18A1, LMF2, PMVK, GAR1, EPHA3, DPY19L2P2, FGA, CDC14B, RAP2A, LINC01565, ASIC2, BRCA2, PDGFA, CNOT4, ATXN7L1,
PLEKHH3, CEND1, CFAP410, AKR1C3, HLA-DRA, CEBPZ, GOSR1, TMEM230, BICD2, GRAMD1C, BASP1, CAT, ANKRA2, AGL, C1QA, AQP1, ADAMTS7, DUSP7, HOOK1, CCL5, APMAP, ELOVL6, FANCL, TIMM9, ITGA8,
MICALL1, EVL, FOS, AOX1, LINC00115, CRB1, AQP8, TMEM109, ACTB, EHMT1, IDH2, NALF2, GATA3

Gene list: CPC013 HCC515 6H-BRD-K95760042-10.0
